quercetin 5280343 human GSE7259 sample 3415
Homo sapiens, Enrichr library Drug Perturbations from GEO

Study: GSE7259
Set type: genes differentially expressed after treatment with a drug or compound
Resource: http://www.ncbi.nlm.nih.gov/geo/

Up-regulated or higher (336):
RPS27A S100A11 COCH GPRC5A DSTN NQO1 TUBA1A IARS1 DYNLL1 SAT1 CIAO2B DKK1 PSMD10 PRSS23 CPOX CPNE1 PFKP RAB5IF TMSB10 CCT5 TGFBI RBCK1 CD9 CCNA2 STRAP
CLTC PFN1 EIF3CL IDI1 CCT2 ATP1B3 PSMA7 CDK7 HSPD1 TM4SF1 HNRNPA2B1 GOT2 EIF2S2 HNRNPH3 GPI CTNND1 KDM3A RAB6C CDK2AP1 TARS1 HSPH1 HSPB1 HEXB UCHL3 CFAP20
HMGB2 APOBEC3B F2RL1 CYP1A1 SETD5 TMSB4X TUBB2B IARS2 ERO1A PLAAT3 PDIA5 RUVBL2 NGRN LCP1 TUFM AURKA P4HA2 COPB2 UBE2V1 DHX15 BARD1 HDAC1 VDAC1 GALNT7 TUBB
DNAJC15 PPP1R11 ARPC1B GABARAPL3 EREG C1QBP MAPRE1 AARS1 RRM2 PGK1 SEC61G CORO1C TPX2 S100A10 UCHL1 PSMD14 ID1 CCT8 GJA1 YWHAZ CLIC1 ENO1 PSMA4 BANF1 SLC38A2
DNAJA1 HIGD1A KITLG TMBIM6 CEACAM6 DUSP6 MELK CD63 ABCG2 TMEM147 SLC2A1 PPA1 FTH1P5 PTGES3 FLNB JPT1 MORF4L2 CCNB2 HMGB1 AREG RPLP1 TAGLN NUSAP1 UBE2E3 TUBB6
FN1 YBX1 YBX3 KIF20A ENO2 UGT1A4 HSPA1B ANKHD1 KPNB1 UBE2S MEST SLC2A3 FDFT1 EIF4A3 IMPDH2 INSIG1 JUP VDAC2 NUDT4 DDX47 PRDX1 UBC ARF1 TRIB3 EIF4A1
NOMO2 WDR45B ME1 GFPT1 ADAM9 SCD CKS1B GARS1 DDX21 ASNS ANXA2P2 SNRPG ARCN1 HPRT1 YWHAQ VAT1 AKR1C1 SDCBP TXNRD1 CTSC ALDH1A1 TSPAN8 KRT18 MYOF ARPC1A
TALDO1 HSPA4 TIPARP BZW2 DSP MAP2K1 HSD17B12 ACLY REXO2 IQGAP1 SOD1 MYL12B UGT1A10 MSMO1 CSE1L ATF4 CRABP2 AKAP12 DHCR7 PSMD1 ACTB SLC20A1 CAP1 HILPDA TYMS
PHB1 ETFB NME1 RAB20 ALDOA BLOC1S5 HMGCR RAB11A RHOA YWHAB ANXA2 KRT8 SNRPD2 NAMPT XRCC5 SLC31A1 HSP90AB1 IER3 LAMC2 MTCH1 CSTB TUBA1B UBA52 PKM TRIB1
CCNB1 BUB3 CYCS CCT3 SMS KRT19 RPN2 RPL12 IL32 HSPA8 SRSF9 NCAPD2 PLIN2 GLO1 PRDX4 H2AZ1 NXN ACTR3 CDK1 PSMD11 NAE1 PCBP1 RAN PPT1 H4C3
ADM TUBB3 ATIC MZT2A S100P HNRNPAB GCLC ZNF706 XRCC6 CBX1 SAE1 BZW1 FTL GSTP1 HSPA14 AKR1C2 PAICS TNFRSF21 LAPTM4B ERP29 NME1-NME2 RAC1 PODXL MTHFD2 IFNGR1
PRC1 PSMD2 HLA-A PTTG1 SLC2A14 MYC RARS1 HSPA1A MDH1 RTN4 UBE2C ATP5F1B DUSP5 TMEM123 CHCHD2 MXRA7 PRMT1 SERPINH1 POMP CD81 ACTG1 SQLE MAGED1 LRRC59 DDX46
AHSA1 PPP1CA DPYSL2 HSP90AA1 CCT7 TFRC MKNK2 PPIA GAL SNRPB ARPC2 COTL1 ALDOC MMD KPNA2 TUBB4B CDC123 FKBP4 RBBP7 DDIT4 RACGAP1 RNPEP DLGAP5 TKT CS
PSMB3 ARF4 PLP2 POLR2G NAA50 CD24 EIF4H FBL TUBA1C MLF2 SINHCAF

Down-regulated or lower (264):
RGN, GATM, LOC728825, RPL22, TIMM8B, SLC2A5, BNIP3, TOMM20, COL5A2, CES1, SNHG32, LOX, HAVCR1, COX7C, NDUFB4, ATP5F1C, COX6A1, RPL4, RPL10A, DDC, TOB1, EIF1B, EPHX2, TMA7, RPS7,
RPS13, PFDN5, ADH5, SNX5, PDGFC, RPL13A, SPINK1, NACA, BIRC2, SUCLG1, ZG16, GSTK1, COX7B, TST, GUCY2C, CALML4, SLC27A2, ATRAID, APOA2, APOA4, RPL9, RNF128, HMGN3, FDX1, ATP5MJ,
NCOA4, APOB, RPL15, GDI2, CISD1, CSTF3, RLIM, SELENOP, C3, TMEM38B, FAM13A, FABP1, SI, LETMD1, ATP5F1A, EFNA1, BCL2L14, TFF1, SLC25A5, SERINC5, CD164, RPS9, PRDX6, AKAP7, AHSG,
APOH, MIF, PROS1, LY75, NHERF1, HADHB, RPL28, APOC3, BDH2, AGT, PTPRK, SORL1, CEBPA, ALDH6A1, RPS5, CERS2, COX5A, RPL3, SHLD2, FXYD3, TSPYL1, SLC7A9, PRR15L, TTR, G0S2,
OLA1, RBP4, DERA, ACADM, NOP53, MAPK6, CHPT1, PDCD10, GSTA1, DCUN1D1, FGA, LIPA, SUCLA2, PHB2, UBE4A, MEP1A, ATP5ME, SLC25A6, ZFP36L2, SLC39A14, ATP5F1E, TFEC, SERPINC1, SLC7A7, ERBIN,
TDP2, ATP1B1, SERPINA1, SCP2, TSPAN6, SLC19A3, CDH17, RPS29, RPL8, MORF4, PON2, KNG1, HSD17B11, PROM1, RPL13, IGBP1, VTN, MAT2B, NDUFB5, EIF3E, RBMX, NDNF, GBE1, LGALS3, DECR1,
CTSV, COX7A2L, LGALS2, RPL13AP6, FGB, GNRH2, PTP4A1, GSN, LGALS14, NSA2, NPTN, METTL9, A1CF, EIF4A2, PNPO, SH3YL1, ANXA4, DPP4, PRELID3B, COA3, SLC36A1, RPL37, PDZK1, COX6C, SLC30A1,
RPS8, HMGCS2, SLCO2B1, ACSL5, SLC11A2, APOA1, CNIH1, ID2, AOC1, RAB4A, RPL11, RHOT1, ST6GAL1, RPS27L, F2, TBCA, ITM2B, HHLA2, RPS20, GNPAT, RPL26, TMEM14A, H2BC12, RPL6, MORF4L1,
MGST3, PHYH, GLUL, UPB1, TFF3, TSPAN3, MCM6, DDX5, RPS26, ANK3, EPCAM, COX8A, RPS24, SLC26A2, B2M, CD46, FGG, GNS, RPL30, LAMB3, ATP5MG, GPC3, ANPEP, UQCR10, OXA1L,
HNRNPH1, PTDSS1, RPS18, CD99, GNG10, ADNP, HNMT, AFP, COL2A1, SACM1L, TSC22D1, MAN1A1, ETHE1, RPS3, EIF3L, RPL36A, DBI, LGSN, VIL1, RPL17, GPX3, ISOC1, MPC2, RPL31, SCGN,
RPS27, C1orf115, APOM, ATP5MC2, RPSA, PBLD, OAT, CAT, HEPH, NDUFB1, RPS25, SERPINB1, CIRBP, TOMM7
